# LJP006 SKBR3 3H-A443654-0.12

Organism: Homo sapiens
Source: Enrichr library LINCS L1000 Chem Pert
Set type: genes differentially expressed after treatment with a drug or compound
Resource: https://clue.io/

Up-regulated or higher (49):
- ANK2 (ankyrin 2)
- ANKRD10 (ankyrin repeat domain 10)
- CD9 (CD9 molecule)
- CDKN1C (cyclin dependent kinase inhibitor 1C)
- CHN2 (chimerin 2)
- COL6A2 (collagen type VI alpha 2 chain)
- CRIP1 (cysteine rich protein 1)
- CUTA (cutA divalent cation tolerance homolog)
- CXCL8 (C-X-C motif chemokine ligand 8)
- DAXX (death domain associated protein)
- ENO2 (enolase 2)
- EPHB2 (EPH receptor B2)
- FABP1 (fatty acid binding protein 1)
- H2BC12L (H2B clustered histone 12 like)
- ICAM1 (intercellular adhesion molecule 1)
- ID2 (inhibitor of DNA binding 2)
- IGF2BP3 (insulin like growth factor 2 mRNA binding protein 3)
- IGFBP2 (insulin like growth factor binding protein 2)
- KHDC4 (KH domain containing 4, pre-mRNA splicing factor)
- MDK (midkine)
- MEIS1 (Meis homeobox 1)
- MYLK (myosin light chain kinase)
- OXTR (oxytocin receptor)
- PAK1 (p21 (RAC1) activated kinase 1)
- PIGZ (phosphatidylinositol glycan anchor biosynthesis class Z (Gwada blood group))
- PLAT (plasminogen activator, tissue type)
- PMEL (premelanosome protein)
- PRAME (PRAME nuclear receptor transcriptional regulator)
- PROS1 (protein S)
- QPRT (quinolinate phosphoribosyltransferase)
- SEMA5A (semaphorin 5A)
- SERPINE2 (serpin family E member 2)
- SESN1 (sestrin 1)
- SFRP1 (secreted frizzled related protein 1)
- SLC26A3 (solute carrier family 26 member 3)
- SLC35A3 (solute carrier family 35 member A3)
- STC1 (stanniocalcin 1)
- SYT1 (synaptotagmin 1)
- TFF1 (trefoil factor 1)
- TFF3 (trefoil factor 3)
- TFPI2 (tissue factor pathway inhibitor 2)
- TGFBR3 (transforming growth factor beta receptor 3)
- TNFAIP3 (TNF alpha induced protein 3)
- TOB1 (transducer of ERBB2, 1)
- UCHL1 (ubiquitin C-terminal hydrolase L1)
- USP7 (ubiquitin specific peptidase 7)
- WEE1 (WEE1 G2 checkpoint kinase)
- ZNF587 (zinc finger protein 587)
- ZNF91 (zinc finger protein 91)

Down-regulated or lower (32):
- LYPLA1 (lysophospholipase 1)
- TBP (TATA-box binding protein)
- GPX3 (glutathione peroxidase 3)
- PROM1 (prominin 1)
- TNIP1 (TNFAIP3 interacting protein 1)
- DYNLT1 (dynein light chain Tctex-type 1)
- C1QA (complement C1q A chain)
- SOX9 (SRY-box transcription factor 9)
- LCN2 (lipocalin 2)
- TACSTD2 (tumor associated calcium signal transducer 2)
- PLIN1 (perilipin 1)
- AURKA (aurora kinase A)
- ANXA1 (annexin A1)
- LIMA1 (LIM domain and actin binding 1)
- IGHM (immunoglobulin heavy constant mu)
- AQP1 (aquaporin 1 (Colton blood group))
- CSGALNACT1 (chondroitin sulfate N-acetylgalactosaminyltransferase 1)
- RAE1 (ribonucleic acid export 1)
- CXCL11 (C-X-C motif chemokine ligand 11)
- AKR1B10 (aldo-keto reductase family 1 member B10)
- CD24 (CD24 molecule)
- CST7 (cystatin F)
- TARP (TCR gamma alternate reading frame protein)
- OLFML2B (olfactomedin like 2B)
- S100A7 (S100 calcium binding protein A7)
- KRT23 (keratin 23)
- LTF (lactotransferrin)
- EIF5 (eukaryotic translation initiation factor 5)
- H4C3 (H4 clustered histone 3)
- IDO1 (indoleamine 2,3-dioxygenase 1)
- TUBA4A (tubulin alpha 4a)
- INHBB (inhibin subunit beta B)
